# SA-1472702

Organism: Homo sapiens
Source: Enrichr library LINCS L1000 Chem Pert Consensus Sigs
Set type: genes differentially expressed after treatment with a drug or compound
Resource: https://maayanlab.cloud/sigcom-lincs/#/Download

Up-regulated or higher (246):
TRIM2, REG1A, CDC25A, API5, PSMF1, TSPAN4, MYB, ADAM22, PLA2G4A, TPK1, ADAM9, IGLL1, CXCL10, NPY1R, MCM10, SACM1L, MAGEA6, MAD2L1, SLC31A2, CENPU, TPST2, TBC1D4, ITK, TCL1B, HMGN3,
TMX1, PLA2G15, G3BP1, CASP8, DGKZ, NME3, VSIG4, AKAP12, SCAF11, CCL5, APOD, PIN1, CST7, ADAMDEC1, NRN1, MREG, RPS5, POLE, CXCL9, C1QB, NMU, DTL, FBXL5, LMNB1, HOPX,
YWHAH, IARS2, CTNND1, CPB1, CALM3, MFAP5, ARID1A, CRYM, RRM2, EFEMP1, MCTP2, IL27RA, USP3, CD320, NPTN, GZMB, HPS4, GRSF1, CHSY1, SOCS1, NEK2, DMXL2, ATP8A2, ORC1, AIM2,
FAM3C, CCNE2, TMEM131L, VAMP5, ABCA3, CST3, IL1R2, NMT2, VCAM1, POLR2L, TPSAB1, CCL19, XCL1, OPN3, MAGEB2, MAGEA12, SPRR1B, E2F8, KCTD5, THOC7, STK26, SELENOT, NFE2L3, KIF18B, SUN1,
CCK, ABCE1, SH3BGRL3, PHLDA2, UBA5, PKD2, WTAP, NPTX2, GZMK, TPD52L1, ST18, CITED2, PRF1, SYT1, DRAM1, RNF138, FBXO5, PTGER4, NETO2, NKG7, SLC6A8, FXYD3, CLCA2, GINS1, CHEK1,
QRSL1, S100A9, PHTF2, JAG1, GNPTAB, RAD51AP1, MGAT2, DEGS1, RNH1, SMCO4, FHL1, GTF2A2, CA2, NOTCH2, SERP1, SERPING1, MAGEA4, FIS1, TPSB2, BCR, CAV1, SFTPD, CYFIP1, S100A8, ADH1B,
USP7, TFPI, RNF6, AMD1, SNX10, TTF2, CIAO3, DPYSL2, CLEC10A, RAG1, ALDH3A2, S100A7, DLD, ETNK1, SGPP1, EDEM1, PPP2R3C, CD3D, FEZ1, ALDH5A1, OIP5, KIF23, BMP2, DPM3, PCNA,
PKP1, TMEM243, POLR3G, CXCL14, CADPS2, IMP3, MICU2, PAXIP1, ELP1, TMX4, DEFA5, CTSC, ELANE, ANKRD46, NUDT11, ACTL6A, GZMA, POLR2J2, TMEM177, PRR15L, IL32, EMP2, DSC3, CXCL11, MTCL1,
IDO1, HDDC2, RNF130, DDX3X, SNAP23, ZNF185, ST3GAL5, RAB38, TSPAN7, FAT1, POLG2, CDH16, GALNT14, CRYBG1, CD38, WASF1, CDC6, P2RY14, GSPT1, PLCB1, POLR1D, ZNHIT1, PCLO, MYO5A, TSPAN13,
FABP6, PLXNA1, TPTE, BMI1, TCL1A, CSTA, CD200, POLR3K, CPOX, ANOS1, TRIB2, CEP68, POLE2, SHCBP1, CCR2, ADCY1, LGALS2, ADAT1, GPNMB, RNPEP, ALDH1A1

Down-regulated or lower (246):
ABAT, ABCC5, ABHD2, AGT, AKR1C1, AKR1C2, AKR7A2, ALDH1A3, ALDH3B1, ALDOA, ANXA1, AQP1, ASRGL1, ATF3, ATF4, ATP6V1D, AZGP1, BBOF1, BBX, BCAS1, BDH2, BEX3, BHLHE41, BID, BIN1,
CAST, CCNL2, CD59, CDKN1A, CDKN2A, CEACAM1, CFB, CHFR, CHL1, COL14A1, COL16A1, COL3A1, COL4A5, COL5A1, COL9A3, CP, CRABP1, CREB3L1, CRK, CRYAB, CTSL, CTSV, CUEDC1, CX3CR1, CXCL8,
CYP27A1, CYTIP, DDIT3, DDIT4, DDR2, DEFB1, DHRS9, DLK1, DOK5, DPYSL3, EEF1D, ELF3, ENPP1, EPHB2, F3, FADS2, FGB, FGF1, FLNC, FOXC1, FRZB, G0S2, GABRP, GATM, GNAS,
GPM6B, GPR183, GPR37, GUCY1A1, GUCY1B1, HERC5, HERC6, HMGCS2, HMOX1, HOXB2, HSPA5, HTRA1, IFI27, IFI44, IFI44L, IFI6, IFIT1, IFIT2, IFIT3, IFITM1, IGF1, IKZF1, INHBB, IRF9, ISG15,
ISLR, ITGB4, ITM2C, ITPKB, KDM3A, KLF6, KLF7, KLF9, KLK6, KRT23, LAMB1, LAMC2, LAMP5, LAPTM5, LAT2, LCN2, LEPROT, LGALS1, LHPP, LMO2, LPL, LRIG1, LRRN3, LTF, MAFG,
MAGED2, MAP7, MARCKS, MATN2, MCAM, MGLL, MLPH, MMD, MT1F, MT1M, MUC16, MX1, MX2, NAV2, NEBL, NEFH, NOTCH1, NR1D2, NRCAM, NRIP3, OAS1, OAS2, OAS3, OASL, OLFML2A,
OPHN1, OXA1L, OXTR, P4HTM, PADI2, PBX3, PDE8B, PDZD2, PEG3, PELI1, PFKL, PFN2, PLAAT3, PLAUR, PLEKHB1, PLPP2, PLXNC1, PMP2, PPBP, PPIF, PSMA7, PSMD10, PTN, PTPRD, PTX3,
PUF60, QPRT, RASGRP3, RBP1, RCBTB2, REC8, RGCC, RHOBTB3, RIPK2, RPA3, RPN2, RPS4Y1, RSAD2, S100A2, SASH1, SAT1, SATB1, SCGB2A1, SCUBE2, SELENOP, SERPINA3, SERPINH1, SFRP4, SIGLEC15, SIK3,
SIRT3, SLC2A10, SLPI, SMARCA1, SORBS1, SPATS2L, SPIN1, SPINK1, SPON1, SPP1, SPRY4, SRC, SRPX2, ST6GAL1, STC2, STRA6, SYNM, TBX3, TCEAL9, THBS4, THY1, TMEM47, TMT1A, TNFAIP2, TNFAIP6,
TNFRSF10B, TPBG, TRIM29, TRPS1, TSC22D3, TSPAN3, TUBA4A, TWIST1, U2AF1, UCP2, UGT2B28, UPK1B, USP18, USP6NL, VAT1, WASL, XAF1, ZBTB38, ZFHX4, ZIC1, ZNF721
